Cell-essential genes in HCT 15
Homo sapiens, BioGRID ORCS

Genes with a Scaled Bayesian Factor (BF) greater than 0 were identified as fitness genes (hits) for this cell line in this CRISPR screen. The modified BAGEL analysis computed gene-level BFs by the sgRNAs by averaging them instead of summing them. A 5% FDR threshold was used.

Cells: HCT 15 (Colonic Cancer Cell Line)
Setup: Timecourse, 14 Days
Phenotype: cell proliferation
Library: Human CRISPR Library v.1.1 (CRISPRn, knockout, Cas9)
Format: Pool, negative selection
Genes scored: 17995
Analysis: BAGEL
Hit criterion: Score.1 (Bayes Factor) > 0.0
Study: Behan FM (2019), PMID 30971826

Hits (1750):
RSL24D1, RPS21, PCNA, PRAMEF6, RPAP1, NCAPG, UPF2, ERCC3, GTPBP4, ATP6V1A, KCMF1, MED6, RPLP1, VCP, EIF3B, YRDC, YARS1, VPS25, USP39, UBL5, TRIAP1, TRAPPC3, TOP2A, TIMM13, TBC1D3F,
SPC25, SPC24, SNRPF, SNRPE, SNRPD3, SNRPD1, SNRPA1, SMU1, PRELID3B, SF3B5, SF3B4, SF3B3, RPSA, RPS8, RPS7, RPS3, RPS29, RPS28, RPS23, RPS20, RPS18, RPS15A, RPS15, RPLP2, RPL5,
RPL37A, RPL34, RPL31, RPL3, RPL21, RPL18A, RPL15, RPL13, RPA3, RPA1, RGPD6, RANGAP1, RAN, PSMC3, PSMB6, PSMB4, PSMA6, PSMA3, PRPF38A, PRELID1, POLR3K, POLR3B, POLR2C, POLR2B, POLD1,
PLK1, PHF5A, PHB2, PHB1, ORC6, NPIPA5, SNU13, NEDD8, NAA50, MTX2, MFN2, MAD2L1, LSM3, LRR1, LCE1E, KIN, IARS1, HSPA9, H2BC21, H2BC15, H2BC9, H2BC7, H2BC3, HEATR1, FAM86B1,
ESPL1, EIF2B2, EIF1, EEF1A1, DNM2, DHX9, DHFR, DHDDS, DBR1, DARS1, CSE1L, CDC7, CDC27, CCT6A, BCL2L2-PABPN1, BANF1, ATP6V0D1, ATP6V0C, RPL27A, DAD1, PPIL2, CIAO3, MCM2, IMP3, FAU,
SRP19, RPL11, UBE2I, DYNC1I2, UFD1, TAFAZZIN, NARS1, GINS1, EIF3F, DTYMK, WEE1, RPS4X, MAT2A, RPS12, TTC27, NIP7, USP17L5, CDT1, RPL27, RPS11, SUPT16H, SAMM50, THOC2, MCM7, TSR2,
DHX37, PLRG1, RBMX, INTS11, PPWD1, DDX56, DKC1, RNPC3, CTDP1, PMF1-BGLAP, PMF1, RPP25L, PSMA7, PUF60, ADSL, NUP93, KIF23, LAS1L, PPP4C, TTC1, POLR2H, WDR43, SRSF7, CLP1, NAPA,
NCBP1, LUC7L3, AAMP, SRSF3, ALG2, GINS2, RPL36, NSA2, NOP58, XAB2, PSMB3, PSMD11, RBM17, SAE1, AURKB, ABCB7, POLR2F, ALDOA, SCFD1, DTL, FARSB, ZWINT, HSPE1, RACK1, POLR3H,
AARS1, EIF6, SRP54, CDC23, RAD51, SNRNP25, LSM7, GTF2E1, PRPF31, NIFK, TCP1, UBR4, CKAP5, NUP133, PGAM1, XRCC6, IGBP1, PRPF4, RBX1, UBA52, GTF2A2, SMC4, WDHD1, NOP16, TRAPPC2,
MARS1, DDX54, TRMT5, WDR70, CARS1, WDR33, RUVBL2, INTS9, MED11, NUP155, GGPS1, DNAJC11, CDC20, GTF2B, SNAPC1, TRMT112, NPLOC4, RTF2, PCBP1, BIRC5, CCNK, SACM1L, RPL12, DENR, WDR18,
EXOSC9, CPSF3, TOP3A, PRPF19, SNRPD2, PDPK1, PPAN, SCAP, IPO13, RRS1, WDR25, MED20, PELO, MFAP1, INCENP, POLA2, POP5, ZBTB35, EAPP, PLK4, ZPR1, TAF6, ACTL6A, PAK1IP1, TARDBP,
PRMT1, MRPS21, TPT1, TRNT1, COPS5, VPS28, PSMB5, SAP30BP, IMP4, TRAPPC1, SRSF2, RPL30, RPL17, XRN2, HYPK, CLTC, DIMT1, METTL16, TIMM9, TIMM22, COPS8, HNRNPK, RPL8, CIAO2B, PYROXD1,
CDC6, CENPM, SEC61A1, ELAC2, NOL6, SRSF11, CFAP298, RNF113A, SART3, CUL3, DYNLRB1, TPR, FDX2, PHAX, MRPL34, SF1, RTCB, RPA2, MED28, DHX35, CDIPT, HNRNPL, SNRPG, NAA38, PAM16,
CSNK1A1, LONP1, NDOR1, PRAMEF5, CDC45, RRM1, GSPT1, SNAPC3, HSCB, H2AC14, KRR1, RABGGTB, TAF1A, DNM1L, TRAPPC8, SCD, RSL1D1, CEBPZ, RPS27A, BRF1, NDUFC2-KCTD14, RPL23A, PAFAH1B1, ZRSR2, MED22,
TUBG1, RPL36A, SMG6, POLR2K, BRD4, COPS6, CFL1, LYRM4, MYC, POLR3F, OGDH, FPGS, BMS1, GPN2, POLR1F, ISG20L2, SOD1, POLR3A, AP2M1, COPB1, TBCB, RPS14, GNL3, STX18, PSMG4,
ANAPC1, RBBP6, MED4, TICRR, IMPDH2, BCAS2, TONSL, TP53RK, BUB3, TIMM17A, GPI, NAA20, CDC16, LSM4, HMGCS1, WDR83, ACTR10, PSMD6, GTF2E2, RFC2, EIF3A, NUCLEOLIN, GTF2H2, ALYREF, EEF2,
CENPA, ARIH1, ANAPC10, H2BC13, PFN1, PRIM1, MIS12, MEPCE, U2AF2, PSMD3, SF3A3, RPP38, FAM50A, DDX59, HMGN5, RPL6, CRNKL1, ICE1, DUT, TUT1, CCT3, THOC5, ARFRP1, UBTF, LSM5,
TANGO6, CENPE, POLR2E, CSNK2B, SYMPK, CIAO1, PPP1R11, CHEK1, EXOSC7, IPO11, MDN1, THOC3, POLR2G, DHX8, BCL2L1, SS18L2, BTAF1, ZCCHC9, ELP4, MT1E, RNF20, SDE2, PSMC4, BUD23, EXOSC6,
SKIC8, PRKRA, PNO1, CDC123, INTS2, EIF4A3, CDC5L, NOP56, RBBP5, GOSR2, COPS2, WDR77, POLR2A, PPIA, PLGLB2, RPL10A, PPP1R10, COQ4, NAT10, NAA15, SARS1, METAP1, CTR9, RPP21, PWP2,
PNPT1, PSMD12, ATP6AP1, SMG5, RAD1, NRF1, FNTB, OPA1, CHMP2A, PSMB2, YKT6, LTO1, DDX21, TUBGCP3, SLC25A3, HSPA8, ACTR6, YJU2, PTMA, MASTL, CSTF3, SSU72, BIRC6, MTBP, DDX41,
U2SURP, SF3B2, KRT86, AQR, TAF1B, SYF2, SRPRA, ARL2, ABCE1, IFITM3, PGD, PSMC6, EIF2B4, RRN3, KNL1, RPS5, UTP20, ECD, HMGCR, UBE2M, MAGOH, EIF2B5, NSL1, MED30, ERH,
PDCD7, CAPZB, TBCD, COPB2, GNL3L, ENY2, EIF3E, SDAD1, TNPO3, NVL, GARS1, TIMM29, MCM6, ZNHIT2, BRF2, COXFA4, RCL1, RBM22, TARS1, CCT2, KANSL2, UBA6, SMC5, PRMT5, POLD2,
PPP1R8, NUS1, ISY1-RAB43, AFG3L2, CRLS1, DAP3, ARCN1, RFC5, RFK, PCID2, LSM2, NCBP2, PSMG3, RPS19, MAK16, CREBBP, ATP6V1G1, NLE1, KANSL3, RPF2, EIF3D, GAPDH, DHX15, NOC4L, LARS1,
POLR3C, SNW1, WARS1, SRRT, XRCC5, MPHOSPH10, EXOSC3, RPL18, UTP4, URI1, SNAPC2, SF3B6, RPS9, RPL23, QARS1, PSMB1, MCM5, EIF3I, CDK1, EPRS1, DDOST, ANKLE2, RINT1, CNOT3, YEATS4,
POLR1C, EXOSC8, RFC3, HTATSF1, DDX6, RAD21, SDHC, GART, SYS1, NUP205, TUBA1B, GMPS, PDCD11, EIF5B, MRPL41, NUP160, RPL35, ZNF335, KARS1, GAK, CRCP, RRP9, VIRMA, SEC13, EXOSC4,
POLD3, SUPT6H, MRPL57, TAF1C, CDC37, RARS1, DDX10, PSMD2, CCNH, SRSF1, TUBGCP4, MYBBP1A, AFG2B, TIMCC, CCNA2, EIF2B3, EFTUD2, CLNS1A, RBBP8, RBM14, PKMYT1, POLR1H, GPKOW, EIF2S3, SPDL1,
NKAP, MVK, HSPD1, RRP12, GMNN, KRTAP9-6, DDX51, UTP25, ATP6V1E1, GTF3A, MT1A, NOL10, SOD2, KPNB1, NCAPH2, TPX2, RAD51C, TMED10, YAE1, CCT8, FNTA, ATXN10, DPAGT1, NDUFB9, GGTLC2,
DONSON, RCC1, VARS1, VMP1, EMC3, POLR3E, RPF1, MCM4, UBB, ELP6, HCFC1, DDX18, SF3A2, SEC61G, CCT7, PSMA5, NUDT21, NCAPG2, RPS13, RPL24, NDUFB7, FARSA, PRPF40A, SMC1A, RPL7,
PSMD14, ATL2, PSMD13, COPA, TAF12, EIF5A, TACC3, AFG2A, ELL, RAE1, CPSF2, NUDC, COPE, WDR3, RPL19, DDX52, ARMC7, POP7, RPLP0, POLE, DDX47, ABCF1, RBM19, TOPBP1, TFRC,
ELP5, POLR2L, RPL13A, NUF2, ISCU, H2BC4, GUK1, RPL14, BYSL, TUBA1C, DNAJA3, RAD54L2, ATP5F1B, UTP11, EXOSC2, H2BC11, SNRPB, CHCHD4, PITRM1, CENPN, SFPQ, TAMM41, NOC2L, ELP1, ELOB,
URB1, MIS18BP1, H2AC15, UTP15, PGK1, H3C13, CINP, DHX38, CWC22, YY1, ANAPC5, POLA1, HNRNPC, CENPL, SNRNP70, TFIP11, CACTIN, LETM1, ABT1, SNRNP27, URB2, AP2S1, METTL14, YME1L1, POLR2D,
PWP1, SSX4, NDUFAB1, RACGAP1, PSMD1, TXNL4A, BUD31, ZBTB17, RUVBL1, PFDN2, SMG7, MRPL21, PGAM4, TRAPPC11, MRPS34, ZBTB11, MED27, SLC7A6OS, RRP15, ATP5MG, ATP6V1B2, MRPL28, CNOT1, PRPF3, THAP5,
RPL22, U2AF1, CMPK1, PRPF8, PNN, CTU1, CTCF, GRAPL, DDX27, SPOUT1, CHMP6, DEXI, CTNNBL1, NRDE2, TUBGCP6, DDB1, CTNNB1, TUBGCP2, SNF8, LCE2A, UBAP1, MZT1, FBXO5, PCYT1A, PSMB7,
MRPL45, TIMM44, TOMM40, DHPS, PSMA1, UPF1, PFAS, GPS1, ATP6V0B, INTS7, CHERP, WDR75, TOP1, BRIX1, ANAPC4, HAUS1, POLRMT, PPP1R2, HK2, HARS1, KRTAP5-10, KNTC1, NOM1, TGS1, RIOK1,
CCT5, MBTPS1, NUTF2, RPL28, DR1, RFC4, PPP1R15B, RPL7A, TOMM22, CDC42, PSMA2, TFB2M, EXOC3, BOP1, DCTN5, CENPK, PREB, SSRP1, SBNO1, RBM25, CHCHD3, POTEJ, GTF3C5, TRIM49D1, NHP2,
BNIP1, SNRNP200, COX6C, ZNF830, PCBP2, MRPS30, ARGLU1, NCAPH, SF3A1, MED31, CENPC, TRAPPC2L, BDP1, PPP2R1A, MRPS35, KAT8, GRAP, CPSF1, WDR12, ZC3H18, GBF1, YBX1, ILF3, BCCIP, MED29,
MAX, EIF4E, BCLAF1, MRPS11, IPO7, RPS6, AKIRIN2, LTV1, SARS2, NOL9, DDX28, COX17, HNRNPM, GOLGA6A, CCDC86, MBTPS2, RRM2, PRPF18, NEDD1, RPL35A, GRPEL1, MRPL32, CDK11A, CDAN1, NOL7,
NGDN, ACLY, DPH3, TEX10, NELFCD, RPUSD4, DROSHA, ISCA1, EIF2B1, MED14, BAP1, MICOS10, DNMT1, LAGE3, AK6, MT1H, PPIL4, HUWE1, TRAPPC5, NUP214, DHFR2, AHCY, H2AC16, POLE2, KIF11,
H2BC6, ADSS2, DMAP1, WDR73, CDC40, SMG1, RPL7L1, TXNL4B, ELP2, RIOK2, PISD, SON, RPP30, CCDC59, NRBP1, PABPC1, PPP4R3A, SIN3A, MRPS27, GTF2H2C, RHOQ, MTHFD1, EIF5AL1, USPL1, ORC1,
PSMD7, DDX49, DUXA, H2BC18, DDX24, H2AC17, CHAF1B, NOL12, INO80, RAD17, SAP18, CENPW, OSGEP, MRPL43, TXN, NUP85, SHQ1, ATP6V1H, AHCTF1, ZNF730, MRPL9, EIF3H, MCRS1, MOCS3, HNRNPH1,
SSX1, RAB1A, EBNA1BP2, POP1, GEMIN7, NPAT, MRPL42, GTF3C4, LYRM7, AMD1, COX6B1, KRTAP5-6, GRWD1, TIMM10, GABPB1, DDX39B, MRPL38, MRPL4, CDC73, MRPS18A, WDR7, NUBP2, NBPF4, RPL32, INTS8,
WDR36, DPY30, NDC80, TTI2, NAA10, ARMCX6, USP37, H2AZ1, RPS2, MTG2, SMC6, DYNC1H1, TUBB, DBF4, NELFB, NSF, KIAA2013, CTU2, PTPN23, RBM48, GEMIN8, ZNF207, CIAPIN1, MRPL50, EIF5,
NDC1, PGS1, THAP1, BRD8, GNB1L, ELP3, ELOF1, PSMA4, PPIE, FCF1, ATP5F1A, KIF18A, MRPL46, INTS3, DCTN3, TSR1, ANAPC2, MRPS5, DNLZ, PNISR, PRC1, AKTIP, PKM, RWDD4, SART1,
UTP18, MMGT1, UQCRFS1, SMC2, MCM3AP, DCTN4, MRPS18C, HNRNPA1, YTHDF2, DNTTIP2, RPL26, ZFC3H1, NUBP1, RRP7A, MT1B, PYURF, CDK7, SLC16A1, CENPI, COX4I1, TTI1, TFAM, EXOSC5, ZNF98, LIMS3,
TAF8, UBA1, TMA16, NDUFB3, RPTOR, RABL2A, TDG, TINF2, DHODH, RPS24, TAF7, INTS1, TCERG1, EEF1G, HNRNPU, UBA2, NDUFS5, DNAJC17, ZNF141, GML, TSG101, E4F1, CCND1, EXOC1, RBMX2,
POLR1B, NPM1, SPRTN, MCM10, ACTR8, MRPL27, XPOT, BUB1B, NOP53, MRPS10, POLR2I, RTRAF, CDK9, NXT1, GEMIN6, INTS13, TAF1D, EIF3C, ESS2, SSBP1, PRPF6, SETD1A, GPN1, MTREX, EIF2S1,
CSTF1, GTF2A1, MED12, NUFIP1, SMS, TTC4, TSEN54, ATP1A1, LIMS4, CLEC18C, SPCS3, 729574, LCE1F, AATF, EIF1AX, HJURP, TSEN2, GPATCH1, UQCRQ, NMD3, GTF3C2, SLC25A38, TIMELESS, MMS22L, HTRA2,
ISY1, NDUFA5, RNPS1, MRPL14, ALG14, RNMT, UBE2L3, SUGP1, RGPD1, KRTAP9-2, RBM8A, EIF2AK1, CCT4, SSB, NELFA, THOC7, EGR2, TIPIN, DLD, CDC26, MRPL37, MCM3, NSMCE4A, COG3, ERCC2,
TRA2B, ZMAT5, GPN3, HAUS3, KTI12, SLC35B1, IARS2, TUBGCP5, MRPS22, ZC3H8, RBM18, MED18, DHX16, HDAC3, DDX20, STEEP1, ATRIP, KRTAP9-4, DSTN, RPL36AL, PRCC, RNF4, EIF3CL, WDR5, SNAPC4,
TNPO1, NDUFS2, NOP10, TRPM7, SRFBP1, CDK12, YARS2, COPZ1, WDR82, ENO1, MTCH2, SENP6, NCAPD3, UROD, RPS10, NFYB, ATIC, NDUFC2, UXT, WDR24, NDUFA11, ATP5F1D, SRSF6, BRAT1, MRPL54,
ISCA2, GEMIN5, MRPS14, TIMMDC1, ATP2A2, TRRAP, UTP6, SEM1, MRPL39, TBL3, MSTO1, EWSR1, DNAI4, DIS3, SGO1, GTF3C1, SRSF10, NF1, STRAP, ACTR2, HUS1, TELO2, BANP, SRBD1, KRTAP4-11,
NOP14, DOHH, BSG, LSG1, CLSPN, DCP2, RPS19BP1, MRPL10, SUPT4H1, SDHB, MRPS25, TIMM8A, FBL, OTOP1, SSX2, ACTB, INTS4, LDHA, FIP1L1, TMSB15A, CDCA8, SLC4A7, USP36, NDUFS1, MED19,
TFG, FAM9B, ALG1L1P, ATP6V1D, SNRPB2, GTF2F2, RPE, RAP1A, PDSS1, TSLIG3B, MED9, DHX36, PELP1, NFRKB, EIF3G, TIMM8B, GTSE1, HAUS5, PTTG1, URM1, THG1L, RBMXL1, ZNF236, CAD, OLA1,
PRAC1, DEFB125, NDUFA3, ORC5, GLRX3, RAMAC, ALG11, RPAP2, EIF2S2, NDUFB4, RPP14, RMP24, MRPL17, UTP23, ZNF407, ARPP19, NMT1, SASS6, SURF6, POLR1A, MRPS28, PIK3CA, ZNF83, MRPS6, LIAS,
MED17, SDHD, USP12, CHAF1A, SMNDC1, NAA25, LSM6, LCE2B, EIF3M, MRPL44, CRIPT, METAP2, PRAMEF11, EIF3J, POTEE, SLC9B1, POP4, COX7B, TLK2, MRPS12, NXF1, LIMS1, BUB1, SRCAP, PRKACA,
TFEC, ZNG1A, COX8A, FAM32A, EMC7, KCTD10, MRPL23, TUFM, ARHGAP11A, TAF10, DGCR8, SLC39A7, UGT2A3, ELMOD2, RIMBP3B, FAHD2B, DSCR4, RBM42, PTBP1, PTPMT1, KRT12, SYT15, EIF4G1, TSEN15, YJU2B,
MRPL24, PABPN1, GLRX5, RNGTT, FBXW11, POLR1E, CCDC174, SRP14, XRCC3, NDUFA8, MRPS24, HMGA1, VCY, ORC4, MRGBP, DELE1, PCF11, ACTG1, CCDC144NL, MTOR, BORA, TCEAL7, SUDS3, MYBL2, DEFB103A,
LCE5A, MARS2, COG1, NDUFA13, NOTCH2NLA, MRPS23, GFM1, PSMC1, EIF4G2, PPP1R7, GAR1, NUP107, MED21, MST1, LGALS9, CPSF6, SNRNP35, VPS72, RNASEH2A, ARHGAP19, HBS1L, HCCS, ETF1, LCE1A, SPDYE1,
RPL38, C14orf39, SLC30A9, RPAIN, VPS13D, FDXR, NDUFB5, ATAD1, TTF1, PDRG1, TMEM11, FXN, ZFAT, IGLON5, MIPEP, GNL2, ZNF143, TKT, SEC23B, TERF1, CYB5R4, RNASEK, NXF2, FAR2, INTS10,
HSPA5, ATP6AP2, PQBP1, TMEM230, GEMIN2, KRTAP5-8, NOL8, SPRED2, OIP5, LSM11, HAUS6, PAXBP1, ZNHIT1, IVNS1ABP, UTP14A, KRT81, SNAP23, CLPB, AAR2, DMAC1, RPL37, NUP50, PTGES3, SPRR1B, KCTD9,
CCAR1, INTS15, SPRR2G, RTF1, CNIH1, INTS5, RBM10, PRP4K, YPEL1, ZNF91, ATP5MGL, SBDS, LYZL2, SEL1L, ZNF479, MRPL47, AKR1B15, DEFB128, POMP, GGTLC1, ANLN, EXOC5, MCMBP, STARD7, DDX1,
PAF1, WBP11, UBA3, TBK1, GINS3, CMTR1, FBXW10B, PPA1, GADD45GIP1, GFER, DNAJA1, SCGB1C1, PRPF38B, NGRN, POLR1G, DAP, SMARCE1, MRPL36, PSMD8, LCE2D, NDUFA2, TMEM258, ORC3, YWHAE, LCE2C,
KRTAP5-1, BUD13, PPIL1, PMPCA, FSAF1, UQCR10, RASA4B, PHF20, UBE2D2, ASCC3, NDUFAF2, NOB1, ACAT1, ANAPC11, SMARCA5, MTX1, GTF3C3, YTHDC1, FBXO42, NRAS, RFC1, H2AJ, UPK3BL1, MALL, CHMP3,
NBPF6, BRCA2, SRP68, PGP, HINFP, CFAP20, LY75-CD302, RBM28, CYP4F2, PRR13, NAMPT, DIDO1, CENATAC, TTF2, ZNF90, COX20, EEF2KMT, H3C14, FTSJ3, CCNB1, CLUH, SLC39A10, CDRT15, SUPV3L1, ATP6V1F,
MMS19, RFPL2, TOMM6, NUMA1, TRAF2, NBAS, SPEF2, PGGT1B, PRAMEF7, COX16, FCGR1A, GTF2F1, VPS37A, NIPBL, ZNRD2, ELOC, CIRSR, FAM25A, RPP40, ZNF519, VPS50, MLX, XAGE3, C9orf78, UQCRC1,
H3-4, VDAC1, ATP5PD, ZRANB2, EIF4A1, NCF1, GZMH, POLR3G, RIC1, EXOC2, ANKRD36, BCAP29, DARS2, SNRNP40, FBLIM1, RPRD1B, PPIAL4G, PPAN-P2RY11, PSMC2, DRICH1, E2F6, H2AC4, CACYBP, GTPBP8, MRPL48,
USP8, HAUS4, XCL1, CHPT1, RAB28, TCP11X2, NAIP, MRPL11, NOPCHAP1, BAK1, ACSL4, KXD1, PES1, GBE1, PPP1CA, LLPH, PRDM10, WDR74, ADAM21, UBXN2B, DYDC1, SLC6A8, GET3, ARHGAP11B, AMY1B,
COG4, MTRF1, HNRNPA3, CHORDC1, CD86, HNRNPA1L2, FAM168A, YIPF3, CFLAR, NDUFA12, SFSWAP, ATP5MF, RAD51D, DNAJA2, SRPRB, WTAP, ZNF814, TBCE, UBE2NL, SPATA31J1, QRSL1, ACER1, ALG13, MRPS17, MRPS26,
NOA1, RPL4, ZNF823, ESF1, CLASRP, UBIAD1, TUBA3D, RAB1B, SNRNP48, TBC1D28, TOMM70, SACK1D, VCX, SPANXC, MIXL1, FKBPL, GHITM, TAF5, METTL17, MRM3, WDR55, MAD2L2, NCAPD2, HMG20A, TRMT10C,
SPCS2, FNBP4, NFYC, EIF1AD, DRD5, CIAO2A, ZNF492, POTEG, RFT1, RTN4IP1, AP1S2, DEFB103B, SRRM1, ZFP42, FCHO2, MRPS15, CS, BIRC2, CCDC12, RNF103-CHMP3, ADAR, CNOT7, GINS4, WNK1, GATB
